CPC006 PC3 6H-azd8055-10.0
Homo sapiens, Enrichr library LINCS L1000 Chem Pert

Set type: genes differentially expressed after treatment with a drug or compound
Resource: https://clue.io/

Up-regulated or higher (92):
- WIPI1 (WD repeat domain, phosphoinositide interacting 1)
- CASQ1 (calsequestrin 1)
- AKT3 (AKT serine/threonine kinase 3)
- LLPH (LLP homolog, long-term synaptic facilitation factor)
- TBC1D31 (TBC1 domain family member 31)
- CCNF (cyclin F)
- IDUA (alpha-L-iduronidase)
- ARG1 (arginase 1)
- COMMD4 (COMM domain containing 4)
- HSPB1 (heat shock protein family B (small) member 1)
- PRCP (prolylcarboxypeptidase)
- S100A13 (S100 calcium binding protein A13)
- MMP1 (matrix metallopeptidase 1)
- KBTBD11 (kelch repeat and BTB domain containing 11)
- WASHC3 (WASH complex subunit 3)
- DTX2 (deltex E3 ubiquitin ligase 2)
- APOE (apolipoprotein E)
- COL1A2 (collagen type I alpha 2 chain)
- RERGL (RERG like)
- PRAMEF11 (PRAME family member 11)
- SMC1A (structural maintenance of chromosomes 1A)
- MSX1 (msh homeobox 1)
- FOXI1 (forkhead box I1)
- C1QA (complement C1q A chain)
- ALDH18A1 (aldehyde dehydrogenase 18 family member A1)
- CAPN10 (calpain 10)
- LRPAP1 (LDL receptor related protein associated protein 1)
- AAK1 (AP2 associated kinase 1)
- MCM3 (minichromosome maintenance complex component 3)
- CAPN5 (calpain 5)
- CLEC4A (C-type lectin domain family 4 member A)
- CCDC59 (coiled-coil domain containing 59)
- C11orf71 (chromosome 11 open reading frame 71)
- FUS (FUS DNA/RNA binding protein)
- VAV3 (vav guanine nucleotide exchange factor 3)
- CEBPD (CCAAT enhancer binding protein delta)
- HIGD2A (HIG1 hypoxia inducible domain family member 2A)
- DENR (density regulated re-initiation and release factor)
- PEX5L (peroxisomal biogenesis factor 5 like)
- C1QB (complement C1q B chain)
- COL10A1 (collagen type X alpha 1 chain)
- BHLHE40 (basic helix-loop-helix family member e40)
- PSMD9 (proteasome 26S subunit, non-ATPase 9)
- CDC25C (cell division cycle 25C)
- CAPN9 (calpain 9)
- CBX1 (chromobox 1)
- ANKMY1 (ankyrin repeat and MYND domain containing 1)
- ABCC1 (ATP binding cassette subfamily C member 1 (ABCC1 blood group))
- H1-10 (H1.10 linker histone)
- EGFR (epidermal growth factor receptor)
- CCT8L2 (chaperonin containing TCP1 subunit 8 like 2)
- GPER1 (G protein-coupled estrogen receptor 1)
- MAP2K5 (mitogen-activated protein kinase kinase 5)
- HK1 (hexokinase 1)
- NFATC3 (nuclear factor of activated T cells 3)
- PTK2B (protein tyrosine kinase 2 beta)
- MFNG (MFNG O-fucosylpeptide 3-beta-N-acetylglucosaminyltransferase)
- ABR (ABR activator of RhoGEF and GTPase)
- CDV3 (CDV3 homolog)
- DECR2 (2,4-dienoyl-CoA reductase 2)
- RAE1 (ribonucleic acid export 1)
- PUF60 (poly(U) binding splicing factor 60)
- ACSF2 (acyl-CoA synthetase family member 2)
- CHIC2 (cysteine rich hydrophobic domain 2)
- POP4 (POP4 ribonuclease P/MRP subunit)
- ABCF2 (ATP binding cassette subfamily F member 2)
- EIF4G3 (eukaryotic translation initiation factor 4 gamma 3)
- NAV2 (neuron navigator 2)
- ADM (adrenomedullin)
- HIGD1B (HIG1 hypoxia inducible domain family member 1B)
- NOS3 (nitric oxide synthase 3)
- AGK (acylglycerol kinase)
- CHRNG (cholinergic receptor nicotinic gamma subunit)
- EDA (ectodysplasin A)
- H2BC8 (H2B clustered histone 8)
- MACIR (macrophage immunometabolism regulator)
- CCT6A (chaperonin containing TCP1 subunit 6A)
- KIAA0753 (KIAA0753)
- TFDP1 (transcription factor Dp-1)
- DUSP22 (dual specificity phosphatase 22)
- KIF2C (kinesin family member 2C)
- CAPN1 (calpain 1)
- FAM182B (family with sequence similarity 182 member B)
- COL1A1 (collagen type I alpha 1 chain)
- CRYZ (crystallin zeta)
- ARID1A (AT-rich interaction domain 1A)
- CACNG5 (calcium voltage-gated channel auxiliary subunit gamma 5)
- AFM (afamin)
- ATP1A1 (ATPase Na+/K+ transporting subunit alpha 1)
- KRT84 (keratin 84)
- PKP3 (plakophilin 3)
- ATP2C1 (ATPase secretory pathway Ca2+ transporting 1)

Down-regulated or lower (87):
- MT1G (metallothionein 1G)
- COBLL1 (cordon-bleu WH2 repeat protein like 1)
- AURKA (aurora kinase A)
- ADAMTSL3 (ADAMTS like 3)
- CSRP2 (cysteine and glycine rich protein 2)
- MELK (maternal embryonic leucine zipper kinase)
- ECEL1 (endothelin converting enzyme like 1)
- HLA-B (major histocompatibility complex, class I, B)
- ARFIP1 (ARF interacting protein 1)
- NREP (neuronal regeneration related protein)
- ALX4 (ALX homeobox 4)
- CSNK2A1 (casein kinase 2 alpha 1)
- CCND3 (cyclin D3)
- IFNA2 (interferon alpha 2)
- BSPRY (B-box and SPRY domain containing)
- AIRE (autoimmune regulator)
- AAK1 (AP2 associated kinase 1)
- ATF1 (activating transcription factor 1)
- ADAMTS2 (ADAM metallopeptidase with thrombospondin type 1 motif 2)
- ATXN10 (ataxin 10)
- SESN1 (sestrin 1)
- CD59 (CD59 molecule (CD59 blood group))
- BTC (betacellulin)
- FKBP8 (FKBP prolyl isomerase 8)
- FNBP1 (formin binding protein 1)
- KIF17 (kinesin family member 17)
- CSRNP2 (cysteine and serine rich nuclear protein 2)
- GYG2 (glycogenin 2)
- CREBBP (CREB binding lysine acetyltransferase)
- DSCC1 (DNA replication and sister chromatid cohesion 1)
- GRIA3 (glutamate ionotropic receptor AMPA type subunit 3)
- DDX6 (DEAD-box helicase 6)
- GH1 (growth hormone 1)
- GRID2 (glutamate ionotropic receptor delta type subunit 2)
- TDRD3 (tudor domain containing 3)
- HSPH1 (heat shock protein family H (Hsp110) member 1)
- GABRE (gamma-aminobutyric acid type A receptor subunit epsilon)
- EPS8L2 (EPS8 signaling adaptor L2)
- NBR1 (NBR1 autophagy cargo receptor)
- DYNLL1 (dynein light chain LC8-type 1)
- DPP6 (dipeptidyl peptidase like 6)
- ABHD2 (abhydrolase domain containing 2, acylglycerol lipase)
- FKSG49 (hepatocellular carcinoma-associated antigen HCA25b)
- HS3ST1 (heparan sulfate-glucosamine 3-sulfotransferase 1)
- COLGALT2 (collagen beta(1-O)galactosyltransferase 2)
- HSF1 (heat shock transcription factor 1)
- NCK2 (NCK adaptor protein 2)
- TIMM9 (translocase of inner mitochondrial membrane 9)
- FLJ42627 (uncharacterized LOC645644)
- GABPB1 (GA binding protein transcription factor subunit beta 1)
- ANKHD1 (ankyrin repeat and KH domain containing 1)
- RALA (RAS like proto-oncogene A)
- ADH5 (alcohol dehydrogenase 5 (class III), chi polypeptide)
- NCR3 (natural cytotoxicity triggering receptor 3)
- AJAP1 (adherens junctions associated protein 1)
- LMX1B (LIM homeobox transcription factor 1 beta)
- EED (embryonic ectoderm development)
- RIGI (RNA sensor RIG-I)
- MEIS3P1 (Meis homeobox 3 pseudogene 1)
- CCDC85C (coiled-coil domain containing 85C)
- ZNF586 (zinc finger protein 586)
- JMJD7 (jumonji domain containing 7)
- DENND6B (DENN domain containing 6B)
- H3C12 (H3 clustered histone 12)
- GRM2 (glutamate metabotropic receptor 2)
- LPGAT1 (lysophosphatidylglycerol acyltransferase 1)
- HSP90AB1 (heat shock protein 90 alpha family class B member 1)
- FKBP4 (FKBP prolyl isomerase 4)
- BZW1 (basic leucine zipper and W2 domains 1)
- CCL8 (C-C motif chemokine ligand 8)
- FHL2 (four and a half LIM domains 2)
- HAUS7 (HAUS augmin like complex subunit 7)
- CHI3L1 (chitinase 3 like 1)
- CDK10 (cyclin dependent kinase 10)
- FRZB (frizzled related protein)
- MTMR7 (myotubularin related protein 7)
- CLTB (clathrin light chain B)
- TNIP1 (TNFAIP3 interacting protein 1)
- CYP21A2 (cytochrome P450 family 21 subfamily A member 2)
- MAP2K2 (mitogen-activated protein kinase kinase 2)
- GLYR1 (glyoxylate reductase 1 homolog)
- TNFRSF4 (TNF receptor superfamily member 4)
- ATP2B2 (ATPase plasma membrane Ca2+ transporting 2)
- GGNBP2 (gametogenetin binding protein 2)
- GAS7 (growth arrest specific 7)
- GFRA2 (GDNF family receptor alpha 2)
- GPR88 (G protein-coupled receptor 88)
